# Cell-essential genes in SW48

Organism: Homo sapiens
Source: BioGRID ORCS
Library: Human CRISPR Library v.1.1 (CRISPRn, knockout, Cas9)
Format: Pool, negative selection
Genes scored: 17995
Analysis: BAGEL
Hit criterion: Score.1 (Bayes Factor) > 0.0
Study: Behan FM (2019), PMID 30971826

Genes with a Scaled Bayesian Factor (BF) greater than 0 were identified as fitness genes (hits) for this cell line in this CRISPR screen. The modified BAGEL analysis computed gene-level BFs by the sgRNAs by averaging them instead of summing them. A 5% FDR threshold was used.

Hits (1507):
PRMT1 TPX2 YRDC RPL7A RPL22 HMGCS1 H2BC15 IMP3 MAGOH NELFCD SSU72 POLR2C ACTL6A ANAPC10 CLP1 HAUS3 RPA3 COPS6 ISCU SPC25 ACTR10 CIAO3 PSMC4 HAUS1 RPLP1
FARSB H2BC3 PFDN6 YARS1 RPL27A FNTB RPF2 RRN3 ERH DYNC1I2 CCT6A SMC4 RPS7 MAD2L1 SARS1 MAT2A UPF2 ESPL1 ARL2 PSMA2 EIF3B PUF60 ORC6 CDC7 SF3B6
ABCE1 SPC24 RPL13 GINS2 NARS1 AURKB IGBP1 COPS5 GTPBP4 DHDDS NAA50 SRP54 CPSF3 BIRC5 TONSL MED11 TIMM10 POLR2F IPO13 PLK4 PSMB4 EIF3D RANGAP1 ATP6V1A ATP6V0D1
UXT EIF3F RRM1 DMAP1 RPL11 CSE1L HNRNPL RPL36 SF3B3 GGPS1 SACM1L MARS1 SUPT5H GINS1 WDR33 VPS25 UBL5 UBE2I POLR1F TRAPPC3 TOP2A THOC2 ELOC SNRPG SNRPF
SNRPE SNRPD3 SNRPA1 RPSA RPS8 RPS4X RPS3 RPS28 RPS23 RPS21 RPS20 RPS19 RPS18 RPS15A RPS15 RPS12 RPS11 RPL8 RPL5 RPL37A RPL34 RPL32 RPL31 RPL30 RPL3
RPL26 RPL23 RPL21 RPL18A RPL15 RPA1 RGPD6 RAN PSMB3 PSMA6 PSMA3 PRPF38A PRPF19 PRAMEF6 PPWD1 PPIA POLR2K POLR2D POLR2A POLD1 PLK1 PHF5A PHB2 PHB1 PCNA
NSF NPIPA5 NOP58 SNU13 NCBP1 LSM3 KIF23 KIF11 H2BC9 GSPT1 FAM86B1 DYNLRB1 DTL DARS1 CDK1 CDC27 CCNK BCL2L2-PABPN1 MED20 SPOUT1 RPL10A SRSF3 XRCC6 FAU SF3B5
PSMA7 ATP6V0C SCFD1 SNRPD1 EIF1AX SMU1 MAK16 RPAP1 WRN UBTF PAFAH1B1 SNRNP25 PSMD6 TOP3A PSMB6 XAB2 RPS16 H3C13 NUTF2 DTYMK RSL24D1 PPIL2 TUBGCP4 COPB1 CCT3
PFDN2 RPS2 PAK1IP1 SRSF1 SF1 RPL23A MED6 MED4 CDC16 GNL2 EPRS1 RUVBL2 XRN2 DDX54 LAS1L RAC1 SPDL1 EIF3A NUBP1 VARS1 NIP7 UBA52 POLR1B SRP19 GTF2B
RBBP4 TOPBP1 SEC13 CDT1 INCENP CCT4 MFAP1 SART3 UBE2M MCM7 POLR3B NOP16 HNRNPK PPP1R11 TICRR PMF1 INTS6 SNRNP200 POLR2G SRSF7 ECD H2BC7 SF3A3 UTP6 CKAP5
UTP4 LUC7L3 DDX56 EXOSC9 VCP POP5 CTDP1 ANAPC1 BUB3 TCP1 LSM7 HINFP TAF6 SF3B4 LSM2 EIF4A3 MED22 KARS1 MED30 RBM17 ZCCHC9 EEF2 NAT10 BCL2L1 POLR2H
RAD51C SRSF2 CRNKL1 TOP1 TRAPPC2 FAM50A SMC2 KNL1 TIMM9 SLU7 POP1 RACGAP1 RBMX NIFK TANGO6 PABPN1 PSMD2 SS18L2 CHMP2A PSMB2 TUBGCP2 RIOK2 KIN MCM5 CMPK1
INTS11 DHX37 LSM5 RPL19 PRPF8 CDK9 EIF2B2 PRELID1 SASS6 NCAPG POLR2E PRPF4 DHX8 PSMG4 SAE1 PSMB5 ADSL ALG1L1P TIMM22 LCE1E EIF4E GTF2A2 GINS4 SEC61G VPS28
UFD1 AARS1 INTS7 RRS1 PFDN5 GPN2 NOP56 UTP20 DBR1 RFC5 CSNK2B CHAF1B NGDN YBX1 LSM4 WEE1 CPSF2 TTC7A IMP4 U2AF1 USP39 PSMC3 CDC45 POLR3A EIF6
RPS27A DDX41 RPS5 SNAP23 COPS2 RACK1 BMS1 MTBP SUPT16H DAD1 EFTUD2 WDR70 SMC6 BRF2 CDC23 PRELID3B DKC1 EIF3E HAUS7 RBX1 EXOSC4 RPL7 RAD51 RPL38 ALG2
LTV1 NCBP2 NXT1 CENPE ERCC3 CDC37 PSMD3 ABCF1 CTCF SRPRA RSL1D1 GMPS CCT8 ABCB7 PSMD12 CHEK1 PRC1 MDN1 CSTF3 CDC20 PRPF38B NSA2 SDE2 TOMM22 SRBD1
SNW1 RPL6 CARS1 TTC27 HEATR1 EIF2S3 ATP6V1B2 TSR2 THOC5 MED31 PLGLB2 TOMM20 DIMT1 EIF4A1 RPL22L1 LTO1 CDC42 MCM6 WDR75 CHCHD4 PSMA5 SNRPD2 NSL1 DPAGT1 CAPZB
POLR2B DHX15 SNRNP35 TUBGCP3 LYRM4 SNRNP27 VDAC1 WDR46 EXOSC2 GNL3 TRMT112 TUT1 EIF2B4 H2BC4 H2AC14 NHP2 SKP1 POTEM SPCS3 RRP12 EXOSC7 RPL12 NPLOC4 MED28 CDC5L
SDHC CFL1 PSMG3 POLR1H SDAD1 NAPA MCRS1 KAT8 CENPM SNAPC1 AQR DDX39B COPZ1 PCID2 PRIM1 NUDT21 PNO1 DDX49 ABT1 EIF2B5 WDR1 PPIL4 PSMC6 SSRP1 ATR
ZNHIT2 RAMAC RIOK1 CIAO2B INTS9 KANSL2 TARS1 RPS25 NDC80 SYMPK PSMB1 TUBGCP5 MPHOSPH10 BCAS2 DUT SSX4 ZWINT PAM16 TSLIG1 NCAPH GTF2E2 EIF3J NUF2 EIF2B3 TUBG1
PKMYT1 CWC22 EXOSC3 POLR3F TMA7 MED27 TTC1 XRCC5 SNAPC4 TXN WDR43 DNAAF10 NOC2L AAMP RPL35 RPL29 DDX47 BRIX1 DHX9 POLD2 MCM4 NUS1 RPL27 POLD3 FBL
CTNNB1 MTREX SAP30BP TAF1 TRNT1 ANAPC2 DNAJC19 PWP2 BYSL RPL17 DONSON TIMM29 CDC123 RFC4 LARS1 BCLAF1 TRAPPC8 SNRPB COPA EEF1A1 RPLP2 AFG3L2 PTPN23 RPA2 RCL1
TRAPPC1 HSPA8 ERVW-1 RBMXL1 SYF2 STRAP ESS2 TTK CHMP6 TSG101 RPL36A EIF2S2 RPL18 TBCD CPSF1 UTP11 EIF3CL HAUS6 RBBP8 IL9R CLNS1A KRR1 U2SURP ALDOA RNMT
PPP1R10 RRP7A PCBP1 SPRTN NOL10 UTP25 CRCP HAUS4 UTP15 EIF1 DDB1 PPP1R7 CENPK EXOSC6 MCM2 CDC73 PMF1-BGLAP BUD23 FBXO5 RPS13 DDX10 TSR1 ACTR2 TBC1D3F RPS24
RABGGTB NUP155 ZNG1A PTMA TPT1 NOL6 FARSA TERF1 RPL14 INTS2 URI1 POLR2I DDX51 ANKLE2 POLR3E NKAP SF3A2 CDCA8 DDOST MYC DDX20 EIF3I TXNL4A RPS9 PSMD14
CCT2 NEDD1 RBBP5 DHPS TUBA1B PCBP2 NUP133 UBA2 U2AF2 METTL16 RPLP0 NUP85 MED17 USP5 CDK11A SUPT4H1 RMP64 PHAX GUK1 NOL12 MRTO4 RAD1 ZNF705D WDR36 BANF1
PRAMEF5 EIF5A NOP14 ELL MRPL34 TRAPPC11 PTTG1 DDX52 NOB1 BOP1 NELFA COPB2 RFC3 CIT NMD3 LSG1 GRPEL1 TUBB PMPCA PSMC5 GPN1 RNF113A MCM3AP TBL3 WARS1
TBCA URB1 ELOB RCC1 NUCLEOLIN ARMC7 FNTA DDX18 CACTIN TIMM13 KPNB1 ATXN10 CINP MASTL HAUS5 POLR1C DNM2 INTS4 BRD4 SLC7A6OS NPAT SNF8 NOL9 VCY NAMPT
PABPC1 CCNA2 RARS1 RBM25 PGK1 PREB RAE1 PSMB7 KANSL3 RAD21 PSMD1 ATP6V1E1 CENPN POLR2L YEATS4 ATP6AP2 NAA20 COPS8 SNUPN TAF1B GMPPB NOL7 SKIC8 PPIAL4G SUPT6H
DHX36 PAF1 SF3A1 ISG20L2 QARS1 BUD31 DEXI CFAP298 PGAM4 729574 CCT5 WDR12 SOD1 DNAJC17 RPL7L1 DDX21 ZNG1C CHAF1A UBA1 TTI1 RPL28 RFC2 CDCA5 GARS1 YJU2
MEPCE SNRNP70 RPS10 SEM1 NUP160 CDC6 ZPR1 EIF3M RBBP6 UBE2N RPL13A TAF1A ECT2 RBM14 BUB1 GABPA CCT7 GINS3 GMNN TUBA1C TOMM40 RPP38 RRP1 THOC1 AATF
TARDBP GEMIN7 XPO1 RBM39 SLC25A3 MZT1 RPS14 SRRT GBF1 STX18 USP36 ZNF285 DDX27 RRM2 MYH9 MAX OGDH PSMD7 NSMCE4A POLR1E FCF1 HAUS2 DDX59 NAPG EEF1G
KRTAP5-10 PPP1R12A EXOSC8 UTP18 SRP68 DBF4 FTSJ3 GFER CKS2 PES1 ATP6V1G1 RHOQ GTF2E1 SMC5 H2BC11 TXNL4B FDX2 GPKOW UPF1 POLR3K RPP14 WDR18 NEDD8 THOC3 CHORDC1
NUDC NOP10 SF3B2 SGO1 SMC1A RRP9 TMEM258 DYNC1H1 PLRG1 IFITM3 LDHA EIF5 UBAP1 THOC7 CENPC RNF20 MDM2 PSMA1 TPTE2 SPCS2 TBCB TRIM37 NUDT4 MCM10 ARPP19
AFG2A BCCIP MIS12 GEMIN5 COPS4 POLA1 POLR1G TIMELESS AKIRIN2 CENPW SFPQ TAF13 ZNF141 CUL3 PSMD13 WDR3 MED29 DCTN2 ATP5MG ALG14 GGTLC2 POLE ARGLU1 TAF10 CCNH
DCTN6 PISD ARFRP1 PDRG1 WDR82 FBXW11 H2BC5 GTF2H1 NAA38 NPM1 SRCAP DENR NELFB NOC4L LCE5A TNPO3 CEP55 RPS6 ACTR6 ALYREF KIF14 HYPK NOP53 CHMP3 EIF2S1
PGGT1B DHX16 TCF7L2 KRTAP5-6 TEX10 NOPCHAP1 RBM19 MVK HCFC1 PRPF6 GEMIN6 USPL1 HNRNPC PWP1 TRAPPC5 PSMC1 HIRA VCF2 ANAPC5 EXOC3 DHX38 TAS2R46 GTF3C2 PRPF40A PSMA4
YAE1 NRDE2 DHFR2 ARIH1 DCTN3 GPS1 AHCTF1 EIF3C CDC26 STEEP1 TFDP1 H2BC6 H2AC16 POLR1A POLA2 ATP6V1H PDCD7 TAF8 HYLS1 TFRC NVL PPP1CB CLTC POMP GTF3A
PFDN1 UBB CIAPIN1 USP10 KRTAP9-4 RNPC3 ATRIP DDX24 ICE1 SLC39A7 TAF1C DHFR SNAPC3 PPP2CA DIS3 ELAC2 ATP6V1D ARCN1 UBE2L3 ANAPC4 DUXA CDK4 ZNHIT6 FIP1L1 MMS22L
IK CTAG1B TINF2 PPP4C C3orf38 HSPE1 METAP1 NUBP2 DDX46 POLR3C RPS29 SUZ12 DDX23 NFYC IFNL2 EGFR PPAN PDPK1 PTPN11 NAA10 RHEB SNX6 PGAM1 SUGP1 KRTAP5-11
SRFBP1 SHQ1 HAUS8 SIN3A RFT1 MED9 UPK3BL1 NSMCE3 LSM11 USP7 BRF1 SAP18 CHERP COPE ORC4 CEP192 ATP6V0B BRD2 TAF2 ORC1 NAA15 HTATSF1 OLA1 STIL NRBP1
CCDC86 VBP1 SETD2 TLK2 EXOSC5 DSTN CASTOR3P MCM3 CRCT1 NOL11 ZNF98 NUP214 SBNO1 H2AC17 ACTR3C RNF103-CHMP3 CSNK1A1 YWHAE RPAP3 GAK SMARCE1 SYS1 PDSS1 EEF1B2 PPIE
FERMT1 PSMD4 PPA1 SSB PAGE5 KRTAP5-1 GOLGA6A TRAIP PCF11 GTF3C1 MRPS10 RNF8 SKA1 WDR83 DSCR4 RBM8A TRRAP WDR5 IL18 SETD1A ORC5 ATP6V1F INO80 PRPF18 EWSR1
TGS1 RBMX2 SRPRB TPR INTS12 RPL37 NDE1 CACYBP POTEJ TUBD1 TUBGCP6 LGALS9 ZNF335 SF3B1 KRTAP12-4 TTI2 MRPL41 SCGB1C1 RCN2 POT1 TAF7 INTS1 HMGN5 PUM3 HYOU1
URB2 BORA EP300 POLR3H MED18 SDHD SENP6 DNAJA3 PKM FAM32A PRKRIP1 GTF2H2C FCGR1A PNN NCAPH2 INTS3 TRIM49D1 LIMS3 DEFB129 ACLY NCAPD2 SMS RNPS1 SLC9B1 YKT6
UBE2Q2 ESF1 GPN3 MRPS21 DPY30 GEMIN8 POP4 CALM2 BUB1B RFK C2orf76 MYBBP1A POM121C SON KRTAP5-8 NELFE SCD DSN1 RNGTT HNRNPU NAE1 H3C14 OGT RUNX2 AHCY
TMEM183A GART CDAN1 DPCD NUDCD3 SLC25A38 ALG1 MFN2 CDK12 HMGCR ATP6AP1 PELO HARS1 TMSB4Y HJURP HMGA1 PFAS TMA16 CPSF6 CTR9 MBNL1 H3-4 GTF2H2 ZC3H8 RPP21
H2AC15 SRSF6 TSEN2 XAGE3 RRP15 ASH2L EBNA1BP2 RPL4 FKBP1A NUMA1 IGF1R METTL14 BUD13 SMARCA5 RAD9A INTS5 SUPV3L1 RPL35A SMG5 LONP1 SBDS USP8 CYP3A43 RTF2 MED21
PRDX3 HIGD2A POP7 ATP2A2 ITGB5 AMD1 CENATAC RPRD1B ELP4 RPF1 MMS19 GOSR2 CHMP7 TIMM10B EIF4G1 PA2G4 PPP1R2 DNAJA1 CRIPTO ASPM SC5D TIMM17A RPN2 AKTIP COX7C
LIN52 NOTCH2NLA PDE6H INTS8 CEBPZ SPRR1B NT5C3A BNIP3 VPS72 LLPH CCNC OTOP1 NDUFB9 ACTG1 NDUFA5 YIPF5 PRCC THAP1 H2BC13 PRPF3 MED7 GTF2IRD2B MRPL45 ELP3 SRSF11
ZNF830 ID2 PGD PSMC2 ATP5F1A SRP9 RPP30 TADA2B ZNF181 YWHAZ CDK7 SARNP PRMT5 MED26 RASA4B RBM28 GTF2H3 CYCS PRR13 GTF2IRD2 UBE2S NCAPG2 COPG1 UTP14A PCM1
SPRR2G DCLRE1B DENND10 IARS2 SUCLA2 SURF6 TTF2 EIF5B TCEAL7 DAP3 SMAD4 GGTLC1 DDX42 ZNF486 LSM6 OPA1 FBLIM1 HSPA5 TMEM230 GSTA5 PPP1R15B KRTAP21-1 CIAO1 ZNF90 BTBD7
EIF5AL1 PELP1 SNRNP40 FURIN RPAP2 DPPA3 TFIP11 UROD ISCA1 ZNF91 RTTN SAMM50 COX20 RMP24 C9orf78 TRIM61 MLX ST3GAL6 PPP2R1A UQCRB VMP1 POTEI TAX1BP3 MICOS10 BAP1
RB1CC1 DCTN5 MRPL32 RPP40 DNAJC9 SIGLEC8 AKR1B15 MED12 TACC3 FSAF1 TBC1D19 AP2M1 RPL26L1 RNF168 SPDYE1 KIAA1143 WBP1 SSX2 SOD2 SNRPC RFPL2 ZBTB35 ZMAT5 SKA3 ARHGAP11A
CSNK2A1 S100A7A GTF3C4 CLSPN NUP50 MED10 DGCR8 DEFB103B BAK1 SMIM7 CSDE1 GTF3C5 XRCC3 DDX6 ILK STK3 MMGT1 NDUFAF2 NDOR1 KAT7 AFG2B POC1A ALG13 UBE2D4 RBM48
HNRNPH1 MIMS1 RBM22 KIF18A SKA2 GTF3C3 TTF1 GNL3L TTC19 KAT5 MRPL57 CCDC59 LCE1A PINX1 ARL1 CEP57L1 PPP4R3A ARL4A RABL2A FAM168A SFSWAP BACC1 ZNHIT1 FAR2 SDHB
PDCD5 YAP1 MTOR UBE2D3 CDIN1 KRTAP5-3 MRPS18A ZNF705G THAP5 SLC35B1 CDK5RAP2 DPH3 GTF2A1 BCAP31 FOXP2 PNPT1 USP37 SUDS3 NUP93 NDUFB10 ALG10B ERCC6-PGBD3 PSMG2 RPN1 CD8B
H2AX FAM91A1 RBM42 CHCHD3 SAT2 PIK3CA ELP6 RALBP1 SVBP PRR23D1 RINT1 HUWE1 RAD17 INO80B VPS37A EIF2B1 DYDC1 VRK1 WDR74 MRPL11 MUC20 SLC25A5 MRE11 POLR1D WDHD1
KRABD4 TAF5 PTP4A1 CCDC112 KRTAP4-11 UQCRH RMI1 TEDC1 UBA3 PPP3R1 GABPB1 ANAPC11 BANP HSP90B1 VPS16 IGLON5 SLC25A26 RAET1G GTF2F2 FAM25A GTF2F1 ME2 UBE2NL RPE CENPA
GOT2 DSG2 TMED10 ALG11 BCAP29 HUS1 UMPS CIAO2A TAF3 DNAJB6 PNISR AP1S2 DAP EGR2 UBE2W ZRANB2 H2AC12 C8orf44 NUP54 MIX23 PTMS E2F3 ING3 MED14 MRPS9
CSNK2A3 MRPL10 TPI1 KIAA2013 ASNS POTED MMAB

Cells: SW48 (Colorectal Adenocarcinoma Cell Line)
Setup: Timecourse, 14 Days
Phenotype: cell proliferation
